Gene set: demeclocycline-3604
Species: Homo sapiens
Database: Harmonizome dataset CMAP Signatures of Differentially Expressed Genes for Small Molecules
Set type: small molecule perturbation
Association: gene-small molecule associations by differential expression of gene following small molecule perturbation
Measurement: gene expression by microarray

Increased expression (99):
- SELL (selectin L)
- PLLP (plasmolipin)
- ENTPD3 (ectonucleoside triphosphate diphosphohydrolase 3)
- IL11RA (interleukin 11 receptor subunit alpha)
- CARTPT (CART prepropeptide)
- XAF1 (XIAP associated factor 1)
- LBH (LBH regulator of Wnt signaling pathway)
- NTRK1 (neurotrophic receptor tyrosine kinase 1)
- PRKCQ (protein kinase C theta)
- SCG2 (secretogranin II)
- COL2A1 (collagen type II alpha 1 chain)
- EPHB2 (EPH receptor B2)
- MON2 (MON2 regulator of endosome-to-Golgi trafficking)
- GM2A (ganglioside GM2 activator)
- MAP4K2 (mitogen-activated protein kinase kinase kinase kinase 2)
- FUT5 (fucosyltransferase 5)
- PRDM10 (PR/SET domain 10)
- LOX (lysyl oxidase)
- PCDH12 (protocadherin 12)
- KRT2 (keratin 2)
- ELOVL2 (ELOVL fatty acid elongase 2)
- LOC647070
- GSTM5 (glutathione S-transferase mu 5)
- PTAFR (platelet activating factor receptor)
- GRM1 (glutamate metabotropic receptor 1)
- SECTM1 (secreted and transmembrane 1)
- ZNF304 (zinc finger protein 304)
- HLA-DQB2 (major histocompatibility complex, class II, DQ beta 2)
- SLC67A1-AS (SLC67A1 antisense RNA)
- ABCC3 (ATP binding cassette subfamily C member 3)
- C3orf18 (chromosome 3 open reading frame 18)
- MEGF6 (multiple EGF like domains 6)
- LTBP4 (latent transforming growth factor beta binding protein 4)
- SPDEF (SAM pointed domain containing ETS transcription factor)
- ITIH4 (inter-alpha-trypsin inhibitor heavy chain 4)
- KIR2DL5A (killer cell immunoglobulin like receptor, two Ig domains and long cytoplasmic tail 5A)
- HYAL3 (hyaluronidase 3)
- RNASEL (ribonuclease L)
- RPL18 (ribosomal protein L18)
- PLIN2 (perilipin 2)
- TAOK2 (TAO kinase 2)
- POPDC3 (popeye domain cAMP effector 3)
- EGR1 (early growth response 1)
- ATP2B2 (ATPase plasma membrane Ca2+ transporting 2)
- TNFRSF25 (TNF receptor superfamily member 25)
- MINAR1 (membrane integral NOTCH2 associated receptor 1)
- WDR62 (WD repeat domain 62)
- P3H2 (prolyl 3-hydroxylase 2)
- URB1 (URB1 ribosome biogenesis factor)
- TFEB (transcription factor EB)
- GAD2 (glutamate decarboxylase 2)
- RUNDC3A (RUN domain containing 3A)
- NDRG2 (NDRG family member 2)
- SERHL2 (serine hydrolase like 2)
- CIB2 (calcium and integrin binding family member 2)
- SLC17A7 (solute carrier family 17 member 7)
- CYP2D6 (cytochrome P450 family 2 subfamily D member 6 (gene/pseudogene))
- LAMA4 (laminin subunit alpha 4)
- PGAP3 (post-GPI attachment to proteins phospholipase 3)
- GPER1 (G protein-coupled estrogen receptor 1)
- EXPH5 (exophilin 5)
- DNAJC28 (DnaJ heat shock protein family (Hsp40) member C28)
- PCDH1 (protocadherin 1)
- MICAL2 (microtubule associated monooxygenase, calponin and LIM domain containing 2)
- KLHL28 (kelch like family member 28)
- ADAMDEC1 (ADAM like decysin 1)
- BET1L (Bet1 golgi vesicular membrane trafficking protein like)
- SPTA1 (spectrin alpha, erythrocytic 1)
- SHANK2 (SH3 and multiple ankyrin repeat domains 2)
- CD52 (CD52 molecule)
- SYN2 (synapsin II)
- KIR2DS1 (killer cell immunoglobulin like receptor, two Ig domains and short cytoplasmic tail 1)
- CTIF (cap binding complex dependent translation initiation factor)
- PRDM16 (PR/SET domain 16)
- GPR15 (G protein-coupled receptor 15)
- RND1 (Rho family GTPase 1)
- TP63 (tumor protein p63)
- RBBP9 (RB binding protein 9, serine hydrolase)
- DCTN2 (dynactin subunit 2)
- DAPK2 (death associated protein kinase 2)
- GNG3 (G protein subunit gamma 3)
- KCNMB1 (potassium calcium-activated channel subfamily M regulatory beta subunit 1)
- ANGPTL2 (angiopoietin like 2)
- CHRNA2 (cholinergic receptor nicotinic alpha 2 subunit)
- CIZ1 (CDKN1A interacting zinc finger protein 1)
- SBSPON (somatomedin B and thrombospondin type 1 domain containing)
- KCNA5 (potassium voltage-gated channel subfamily A member 5)
- ARVCF (ARVCF delta catenin family member)
- SLC9A3 (solute carrier family 9 member A3)
- NELL2 (neural EGFL like 2)
- RASGRP2 (RAS guanyl releasing protein 2)
- TCF4 (transcription factor 4)
- INA (internexin neuronal intermediate filament protein alpha)
- GGT1 (gamma-glutamyltransferase 1)
- CELSR1 (cadherin EGF LAG seven-pass G-type receptor 1)
- MARK4 (microtubule affinity regulating kinase 4)
- HPGD (15-hydroxyprostaglandin dehydrogenase)
- EFNB3 (ephrin B3)
- FOSB (FosB proto-oncogene, AP-1 transcription factor subunit)

Decreased expression (95):
- ALG12 (ALG12 alpha-1,6-mannosyltransferase)
- ALKBH4 (alkB homolog 4, lysine demethylase)
- AMT (aminomethyltransferase)
- ARHGAP4 (Rho GTPase activating protein 4)
- ARHGEF17 (Rho guanine nucleotide exchange factor 17)
- C8orf44 (chromosome 8 putative open reading frame 44)
- CACNA1H (calcium voltage-gated channel subunit alpha1 H)
- CCZ1B (CCZ1B vacuolar protein trafficking and biogenesis associated)
- CDK5RAP2 (CDK5 regulatory subunit associated protein 2)
- CENPO (centromere protein O)
- CLSTN2 (calsyntenin 2)
- CLUHP3 (CLUH pseudogene 3)
- CPPED1 (calcineurin like phosphoesterase domain containing 1)
- CRIP1 (cysteine rich protein 1)
- CYP2R1 (cytochrome P450 family 2 subfamily R member 1)
- DAPP1 (dual adaptor of phosphotyrosine and 3-phosphoinositides 1)
- DOK2 (docking protein 2)
- DYRK3 (dual specificity tyrosine phosphorylation regulated kinase 3)
- DYSF (dysferlin)
- EFNA3 (ephrin A3)
- ENO2 (enolase 2)
- ERN2 (endoplasmic reticulum to nucleus signaling 2)
- F3 (coagulation factor III, tissue factor)
- FAAH (fatty acid amide hydrolase)
- FAM76A (family with sequence similarity 76 member A)
- FGD1 (FYVE, RhoGEF and PH domain containing 1)
- FSD1 (fibronectin type III and SPRY domain containing 1)
- GALNT12 (polypeptide N-acetylgalactosaminyltransferase 12)
- GOLGA8B (golgin A8 family member B)
- GRTP1 (growth hormone regulated TBC protein 1)
- GSTCD (glutathione S-transferase C-terminal domain containing)
- GSTT4 (glutathione S-transferase theta 4)
- GUCY1B2 (guanylate cyclase 1 soluble subunit beta 2 (pseudogene))
- GUSBP3 (GUSB pseudogene 3)
- H2BC11 (H2B clustered histone 11)
- IDI2-AS1 (IDI2 antisense RNA 1)
- INO80D (INO80 complex subunit D)
- IQSEC2 (IQ motif and Sec7 domain ArfGEF 2)
- KLF2 (KLF transcription factor 2)
- KPNA5 (karyopherin subunit alpha 5)
- KRT15 (keratin 15)
- LIF (LIF interleukin 6 family cytokine)
- LIME1 (Lck interacting transmembrane adaptor 1)
- LRRC61 (leucine rich repeat containing 61)
- LYRM9 (LYR motif containing 9)
- MAST3 (microtubule associated serine/threonine kinase 3)
- MICAL1 (microtubule associated monooxygenase, calponin and LIM domain containing 1)
- MRPS18C (mitochondrial ribosomal protein S18C)
- MTA2 (metastasis associated 1 family member 2)
- NDE1 (nudE neurodevelopment protein 1)
- NDUFAF7 (NADH:ubiquinone oxidoreductase complex assembly factor 7)
- NEAT1 (nuclear paraspeckle assembly transcript 1)
- NOTCH1 (notch receptor 1)
- NPIPB15 (nuclear pore complex interacting protein family member B15)
- OLFML2A (olfactomedin like 2A)
- ONECUT2 (one cut homeobox 2)
- OR7E156P (olfactory receptor family 7 subfamily E member 156 pseudogene)
- PADI1 (peptidyl arginine deiminase 1)
- PADI2 (peptidyl arginine deiminase 2)
- PDPR (pyruvate dehydrogenase phosphatase regulatory subunit)
- PGR (progesterone receptor)
- PHC1 (polyhomeotic homolog 1)
- PITPNM1 (phosphatidylinositol transfer protein membrane associated 1)
- PLCD1 (phospholipase C delta 1)
- PLEKHO1 (pleckstrin homology domain containing O1)
- PLXNA3 (plexin A3)
- POLR2J4 (RNA polymerase II subunit J4 (pseudogene))
- RAB3D (RAB3D, member RAS oncogene family)
- RNF125 (ring finger protein 125)
- ROM1 (retinal outer segment membrane protein 1)
- RPL10L (ribosomal protein L10 like)
- S100A4 (S100 calcium binding protein A4)
- SDC3 (syndecan 3)
- SERGEF (secretion regulating guanine nucleotide exchange factor)
- SIX1 (SIX homeobox 1)
- SLC16A10 (solute carrier family 16 member 10)
- SLC44A1 (solute carrier family 44 member 1)
- SLC5A5 (solute carrier family 5 member 5)
- SLPI (secretory leukocyte peptidase inhibitor)
- STARD3 (StAR related lipid transfer domain containing 3)
- SUZ12P1 (SUZ12 pseudogene 1)
- TBL1Y (transducin beta like 1 Y-linked)
- TDRD1 (tudor domain containing 1)
- TIMM10B (translocase of inner mitochondrial membrane 10B)
- TLR2 (toll like receptor 2)
- TMEM158 (transmembrane protein 158)
- TOP6BL (TOP6B like initiator of meiotic double strand breaks)
- TRIM21 (tripartite motif containing 21)
- TUBA3C (tubulin alpha 3c)
- UNKL (unk like zinc finger)
- USP19 (ubiquitin specific peptidase 19)
- WDR25 (WD repeat domain 25)
- ZBTB48 (zinc finger and BTB domain containing 48)
- ZNF721 (zinc finger protein 721)
- ZNF770 (zinc finger protein 770)
